Set: LJP006 A375 24H-BI-2536-10
Species: Homo sapiens
Database: Enrichr library LINCS L1000 Chem Pert
Set type: genes differentially expressed after treatment with a drug or compound
Resource: https://clue.io/

Up-regulated or higher (172):
NR4A3, SSBP2, RARRES1, DLK1, LGMN, CCDC85B, DUSP5, KLHL21, CCNG2, CYP51A1, ZFP36, TUBB2A, CD300A, DAAM1, HSPA6, PIK3C2B, MYCBP2, MMP1, IGHM, NR4A2, VEGFA, MTSS1, ME1, CDKN1C, RRAGC,
HMGCS1, VPS37B, CDKN1A, STXBP1, SH3BP5, MYO1B, IFI6, DUSP1, RLF, H2BC5, HBP1, BTG1, EZR, ASNS, MYO1D, P4HA2, ADM, BNIP3, FGG, G0S2, INSIG1, BLVRB, H2BC12, FAM50A, SPTSSA,
TUFT1, SCGB2A2, IER5, THBD, HLA-E, STX7, SCD, PEG10, PSAP, CRISPLD2, CYP4B1, ARL8B, ZNF185, H2AC6, RRAD, APBB2, SNN, WIPI1, EIF1AY, GADD45B, KLF10, SLC7A7, SQLE, GEM, H1-2,
ACKR3, SQSTM1, KLF2, TOB1, YPEL5, ZNF331, IDI1, SNRK, DNAJB2, POR, SIK1, TFAP2A, CXCL8, CCN2, ALDOC, UCHL1, NDRG1, CD55, NEU1, NR4A1, RYBP, CTH, TPST2, ATF3, SAT1,
ATP6V1B2, GSTA4, H4C8, G6PD, NID2, HMOX1, GSTM3, IGF2R, CCDC92, MAP1LC3B, BHLHE40, LDLR, KIF2C, KAZN, HECA, H3C10, ALDH2, BNIP3L, EFNB2, MME, FOSB, GCH1, RAPGEF2, NQO1, EPHX1,
H2BC21, MSMO1, ATP2B1, PIK3R3, JAK1, TNFAIP3, HMGCR, ASMTL, SLC16A6, GLS, VCL, ASS1, DDX3Y, DHDDS, LPIN1, RIOK3, PCDH9, SLC2A3, NCOA3, NEAT1, DHCR24, MMP3, TUBA4A, RCOR1, ASAH1,
GM2A, RBP1, MAN1A1, PPP1R15A, CALM1, TFRC, KDM3A, PEG3, AGR2, DHCR7, H2BC12L, RGCC, FTH1, SOX9, DAPK1, NPC1, FDFT1, LSS, PRKAR2B, PLK2, MMP10, NFIL3

Down-regulated or lower (114):
HLA-DPA1, C1R, AURKA, CKLF, ACP6, PDSS1, RNF128, GPR171, APOBEC3G, SERPINA3, PLAT, CDH19, HOXB6, CSGALNACT1, TRIP13, C1S, HLA-DPB1, GOT2, ATF1, PRSS23, SLC2A4RG, RFC2, ALDH1A3, SNX10, PIGB,
NR2F2, BCHE, ERBB3, KRT18, CP, HOXB7, MCM10, EMG1, ANXA1, FEZ1, ANP32E, NETO2, PSRC1, CCNA2, TSEN2, MCM3, PPARG, HSPB1, ALOX5AP, COL4A2, CDC25A, FEN1, IFT57, SORBS3, SERPING1,
ARHGDIB, KIF20A, MRPL11, ACAT1, HOXB2, COL4A1, HLA-DRA, SPARC, FOXM1, CXCL14, MCM4, LGALS3BP, MOK, CDKN2C, POSTN, CFI, RAD51AP1, BIRC5, RAB13, TMEM176B, NNT, SORL1, CSTA, CDK1, TRIM14,
PCOLCE, PCLAF, MRPL3, LSM3, HLA-DMA, VCAN, DDR1, ANP32A, CDCA3, THBS2, IGFBP7, POGLUT2, RFC4, MTHFD1, SLC27A2, APOD, NME4, CD302, SRI, TNS3, IFI16, SLC16A1, HNMT, TLR4, DKK1,
FERMT1, CLEC2B, SUV39H1, MRPL15, SKP2, SLC26A2, RAD51, IFITM3, MYBL2, MRPL16, MGST2, FSD1, BAD, IFRD2
